# ELK1 (DataSet_01_162)

Organism: Homo sapiens
Source: KnockTF
Method: differential expression after knockdown or knockout of a transcription factor or cofactor; direction is not given

Most changed genes, in the source's order (500):
ZNF554, GRAMD2A, KCNA2, KLF7, MYO3B, CTNNA2, IFI6, IFI44L, BANF2, IFI27, CCL19, MX1, BEGAIN, IFI44, IFIT1, XAF1, GEM, CASC2, MX2, THAP5, ZNF875, IRF7, UTS2R, IFITM4P, CD86,
ACKR5, LY6E, RSAD2, LRRC2, TLR7, PPP6R1, CFAP58, RPA4, VPS18, PARP10, SPEN, TNFRSF9, RECQL4, PRMT7, LAG3, BNIP3, BCL2L12, GPR179, ARPC5L, VPS9D1, GZMH, PML, S100A10, S100A4, ADAMTSL5,
CMPK2, DTL, SIVA1, COMMD4, KCNQ2, SAMD9L, EIF2AK2, RNASEH2A, STING1, IFIT2, FBXO6, PRDM8, ANXA11, POLR2E, PHLDA1, TIFAB, ACP5, TRPV2, TMUB1, GALR3, GINS2, KCNH3, CD3G, MT1F, S1PR4,
HOXA10, NOC4L, TMED3, DRAP1, DHRS3, TRAPPC2L, BTBD6, RNASET2, ICAM3, CAPNS1, SUSD6, ATP6V0B, SOX8, EIF3G, MRPL44, CAPG, CCR2, SLC15A3, TNFRSF8, RNPEP, PLXND1, GPS2, DNAJC9, ZNF428, RALB,
GALNT10, DHCR7, CDC45, GIPC1, TOMM22, OIP5, PRDX2, ARPC1B, CPNE7, SLC39A4, MSTO1, SFXN4, VOPP1, SF3A2, BTG1, IL10, CHAF1A, MRPL23, LRRC8A, SNORA74B, DENND4B, RPUSD3, HEXD, EMC10, MSH6,
RTP4, TRAPPC5, HMGB1, ZBTB32, SLC29A1, MRPL17, MCM10, CDCA8, SLC25A44, MCM2, PDIA3, MCRIP2, LONP1, RFC5, CD96, C1orf122, OTOF, TTLL12, MRPS11, EPN1, SP140, FAM78A, CACYBP, FIRRM, UBE2T,
SYTL3, CD72, FKBP4, NDUFS8, CALHM6, DDX49, PARP9, CDC7, SLC10A3, SCARB1, SMCO4, FOS, EVPL, EGR4, LSM12, VAMP5, ELOVL1, BASP1, BHLHE40, PHF11, TRIP13, CNN2, LMAN2, ARHGEF18, NCSTN,
TMEM141, TBC1D13, HMG20B, NR2F6, TREX1, HMGXB3, PPP4R3A, SAMM50, MAGOHB, FASTKD1, PARP2, CENPM, ZNF248, GBA1, MCM8, CLIC5, SNRNP25, CYBC1, ITPA, H2AC20, RPF2, MRPL16, TMEM191A, SSNA1, BHLHE23,
LIG1, DHCR24, PLAAT4, CHST12, PTPN6, NVL, ACBD5, SMARCB1, DDX19A, NRM, SORBS3, ARHGAP11B, IRAK1, IPPK, MED4, SLC2A4RG, FAM120A, UQCC5, NHERF1, WDR45B, KLC2, AATF, ZNF714, GTPBP3, VPS25,
IQGAP2, DUSP14, GTF2H5, TMBIM4, RXYLT1, H4C2, SIT1, LAD1, GTPBP2, RBIS, GABARAPL1, YIPF1, CD164, MICB, MT3, NMRAL1, HECA, TBC1D22A, ARFGAP1, PPP6R2, ZNF646, RGS3, RFC4, LASP1, CCDC51,
STRN4, RAB11FIP1, CYB561D2, SLC68A1, DPEP3, OSTF1, RBM25, EVL, CENPW, TBL3, STOML1, RMDN3, LETM1, MPZL3, SLC36A1, TNFAIP3, GNB1L, CNOT10, PIM1, RTEL1, RHPN1, YKT6, GADD45A, GLOD4, TOR2A,
UNG, NECTIN2, CIMIP2A, KLHDC7B, RNF31, ACIN1, MOCS3, GNB2, SOD2, ZNF486, USP15, SCO2, ORAI1, TEDC1, UBE2MP1, UBR7, TECR, PMVK, ZAP70, AGFG2, NME4, YIF1B, ARMC6, TPST2, LMNB1,
DNAJA4, TM2D2, PNKD, ANTKMT, CD48, TRAPPC9, MMP25, IFI16, RHOH, HEXB, CHST6, C6orf136, STAC3, PDCD2L, PPAN, SENP3, SNX2, POLA2, GHITM, INTS15, NCOA6, STOM, NCAPD2, GYS1, MPND,
POLDIP2, NDUFA5, CHML, EHMT2, PSME1, BAK1, MPC2, PXMP2, RTTN, PRR12, ALG3, MAP4K1, NMI, ZSCAN18, PRAG1, WSB1, PDXP, ABI3, YPEL5, TNRC18, IFIT5, PPP2R1A, PSMG4, SMS, FBXW7,
HYAL4, NIF3L1, C3orf18, CPSF7, PCBP4, REEP4, CCL3L3, TSPYL2, CABIN1, SCFD2, PM20D2, H1-2, LRFN4, MGMT, PRPSAP1, TOB2, MAPK7, NAGPA, RAP1GAP, ZNF688, APOL6, DNAJC3, RSAD1, MRPL14, ZFP36L2,
RBM28, PDIA6, EAPP, RNF167, RNF40, TMEM43, TNFSF10, COMTD1, MPG, LUC7L3, GPAT2, TMEM177, HIRA, TUBB2A, ACTBL2, UBE2L3, RFC3, GKAP1, RALY, PDCD7, TRPM2, MUM1, PRKCH, MATCAP1, ACLY,
RGS14, SUPT6H, CTTN, UNC45A, GTF2F1, COL18A1, PRNP, STX8, NIPSNAP1, ITPR3, ANKRD16, ELF4, HDLBP, ZFTA, HSP90B3P, STIMATE, GDI2, MYCBP2, LINC00626, MGME1, FKBPL, ARSA, CD70, LRCH4, PCM1,
RNF26, PPIL3, RFTN1, NDOR1, DESI1, ZNF579, CES1, GZMM, TSR3, TXN2, TRAF1, SPG21, SPHK2, CYB561D1, FAM110A, LFNG, LMF2, ZDHHC16, CENPS, PSMD3, P2RX5, SBF1P1, AIFM1, EIF5, DOK1,
BRD9, TRAPPC1, MICA, NUS1, PMAIP1, SMUG1, PDAP1, RIPK1, CHPF, SLAMF1, SLC16A7, GIMAP4, ARID5B, TIMM22, MRGBP, CTNNB1, PRRC1, SNORA71A, PPP4C, GOPC, P2RX4, CYB561A3, TMEM175, ATP10B, RNASEH2C,
BSG, SLC26A6, DICER1, TRIM35, FBXL19, STS, UNCX, C11orf24, MCAT, GEMIN4, TMEM18, ZCCHC9, ZNF512B, LOC442132, TSLIG3C, EIF5A, GSTM3, BLOC1S3, DNTTIP1, SDSL, CCND3, CABP5, RPP38, LOC641746, ARHGAP30
